LJP008 HCC515 24H-GSK-1059615-0.37
Homo sapiens, Enrichr library LINCS L1000 Chem Pert

Set type: genes differentially expressed after treatment with a drug or compound
Resource: https://clue.io/

Up-regulated or higher (25):
- ABCC5 (ATP binding cassette subfamily C member 5)
- ADD3 (adducin 3)
- ALCAM (activated leukocyte cell adhesion molecule)
- CD24 (CD24 molecule)
- CD9 (CD9 molecule)
- CEMIP (cell migration inducing hyaluronidase 1)
- CKB (creatine kinase B)
- COL1A1 (collagen type I alpha 1 chain)
- COL2A1 (collagen type II alpha 1 chain)
- COL3A1 (collagen type III alpha 1 chain)
- CRIP1 (cysteine rich protein 1)
- CYP1B1 (cytochrome P450 family 1 subfamily B member 1)
- ID1 (inhibitor of DNA binding 1)
- KIZ (kizuna centrosomal protein)
- LUM (lumican)
- NPY (neuropeptide Y)
- PPP3CA (protein phosphatase 3 catalytic subunit alpha)
- RAB4A (RAB4A, member RAS oncogene family)
- RABAC1 (Rab acceptor 1)
- RETREG1 (reticulophagy regulator 1)
- SCNN1A (sodium channel epithelial 1 subunit alpha)
- SERPINI1 (serpin family I member 1)
- SLC7A11 (solute carrier family 7 member 11)
- TPD52L1 (TPD52 like 1)
- YTHDF1 (YTH N6-methyladenosine RNA binding protein F1)

Down-regulated or lower (35):
- CHI3L1 (chitinase 3 like 1)
- CXCL1 (C-X-C motif chemokine ligand 1)
- KLK11 (kallikrein related peptidase 11)
- S100A9 (S100 calcium binding protein A9)
- HP (haptoglobin)
- CXCL6 (C-X-C motif chemokine ligand 6)
- TDO2 (tryptophan 2,3-dioxygenase)
- FCGR3B (Fc gamma receptor IIIb)
- CXCL8 (C-X-C motif chemokine ligand 8)
- PTGDS (prostaglandin D2 synthase)
- TF (transferrin)
- RRAGD (Ras related GTP binding D)
- BCL2A1 (BCL2 related protein A1)
- GPX3 (glutathione peroxidase 3)
- LYZ (lysozyme)
- PI3 (peptidase inhibitor 3)
- C1R (complement C1r)
- G0S2 (G0/G1 switch 2)
- CXCL5 (C-X-C motif chemokine ligand 5)
- SLC2A5 (solute carrier family 2 member 5)
- COQ8A (coenzyme Q8A)
- KIT (KIT proto-oncogene, receptor tyrosine kinase)
- SPINK1 (serine peptidase inhibitor Kazal type 1)
- PROM1 (prominin 1)
- LCN2 (lipocalin 2)
- ENC1 (ectodermal-neural cortex 1)
- TYROBP (transmembrane immune signaling adaptor TYROBP)
- EDNRB (endothelin receptor type B)
- PLA2G2A (phospholipase A2 group IIA)
- MMP12 (matrix metallopeptidase 12)
- TFF3 (trefoil factor 3)
- TOX3 (TOX high mobility group box family member 3)
- CCL20 (C-C motif chemokine ligand 20)
- INSM1 (INSM transcriptional repressor 1)
- KCTD12 (potassium channel tetramerization domain containing 12)
